Organism: Homo sapiens
Source: Enrichr library LINCS L1000 Chem Pert
Set type: genes differentially expressed after treatment with a drug or compound
Resource: https://clue.io/

Up-regulated or higher (76):
CCR3, PGGHG, ACP1, MELK, APAF1, APEH, CHST5, DRD2, HSPH1, GRID2, CORIN, PRKAG2, FRS3, VAV3, ADCY2, CDC14A, ARTN, GAPDH, CDC42, ENSA, HEPH, PTGDR, HNRNPH2, JUN, SNTB2,
ACAP1, DVL1, CEBPB, PHGDH, CCL25, ASRGL1, CDHR1, AKAP8L, C5, ATP11B, CENPN, CAPN10, SEC61A2, AAK1, DMWD, PGRMC1, HSD17B11, PTK2B, DDX19A, GDI2, CORO1A, FOXJ2, ERLIN1, EPOR, ACTN2,
TNFRSF11B, PLS1, ACAA2, CCDC144A, ARID1A, GPD2, RITA1, EPN2, BSPRY, KPNB1, CENPC, CRTAP, CNTN1, SNCA, PKP3, IARS1, CCKBR, FLT1, CRY2, AP2S1, NREP, DNAJC6, INF2, C2CD5, POLD4,
ITGA4

Down-regulated or lower (31):
ACAA2, ADAM17, ADCK2, ADGRL4, ADRB3, AHCYL2, APOE, ARID5B, ASAP3, ATF1, BDH2, CARMIL1, CHRNA3, CLDN7, COPZ1, DNAH6, FLJ42627, HNRNPH3, ID4, IGFBP1, IGFBP2, IKBKE, ILF2, KCNA6, LDAH,
NR3C1, NUP188, PDIA6, SLC17A7, SPAG7, USP7

Set: CPC020 PC3 6H-geldanamycin-10.0
